Organism: Mus musculus
Source: Enrichr library HDSigDB Mouse 2021
Set type: gene signatures collected for Huntington's disease research
Resource: https://www.hdinhd.org/

Genes (264):
Abcc9, Abhd14b, Abraxas2, Acer3, Adcy1, Adcy2, Ahcyl2, Akap1, Amotl1, Anapc1, Angpt1, Ar, Arfgef1, Arfgef2, Arhgef4, Arpp21, Asb11, Asxl1, Atf7ip, Atp1b4, Atp2a2, Atrx, Bard1, Bcl2l13, Bpnt2,
Btbd1, Calm2, Calm3, Camsap1, Cap2, Cavin1, Cbfb, Ccpg1, Cdc42bpa, Cdk8, Cdkn2aip, Cep85, Cfl2, Chd3, Chd9, Chrna1, Cimip2b, Ckb, Clasp2, Clcn4, Clip4, Cnbp, Cnot8, Colq, Cpne2,
Ctsb, Cwf19l2, Cyb5r1, Dancr, Dbp, Dbt, Dmac2l, Dmpk, Dnajb2, Dnajc12, Dnm1l, Dst, Dtna, Dtnbp1, Eea1, Efcab14, Egf, Eif5b, Emc3, Eml5, Emp2, Ermp1, Esrrg, Fam220a, Fbxl3,
Fbxo40, Fhod1, Filip1l, Foxn3, Fry, Fsd1l, Gab1, Gak, Gle1, Gopc, Gpd1l, Gpt2, Grpel2, H2ac19, Hacd1, Hipk3, Hspb3, Hsph1, Ide, Idi2l, Ift81, Igf2r, Il17d, Itgb6, Kansl1l,
Kbtbd2, Kcnj12, Khsrp, Kif1b, Klf12, Kmt2e, Kpna4, L2hgdh, Lats2, Lig4, Lman1, Lmod3, Lrp12, Lrp1b, Lrrc39, Macf1, Malat1, Man1a2, Maob, Map2k4, Mccc2, Met, Mfn1, Mgme1, Mid1,
Mims2, Mmachc, Mospd1, Mpp7, Mrpl19, Msi2, Msrb2, Mthfd1, Mthfd2l, Mtmr1, Mtus1, Mylk3, Myo1c, Ncoa1, Ndufaf7, Nek1, Nemf, Nfatc1, Nfic, Nipbl, Nln, Nphp1, Npr1, Nudt4, Nup37,
Nxpe3, Opa1, Osbpl2, Oxct1, Pacsin2, Papola, Papolb, Pcm1, Pcyt1a, Pde11a, Pde4dip, Pdlim5, Pdp1, Pfkfb2, Phtf2, Pip4k2b, Pkia, Pla2g12a, Plin4, Pln, Plxnc1, Pmp22, Polk, Popdc1, Ppp2r1b,
Ppp2r3a, Ppp3cb, Ppp6c, Prepl, Prrc2c, Prxl2a, Psme4, Ptpn4, Pygo1, Rab10, Rab33b, Ralgapa2, Ranbp9, Rap2a, Rbfox1, Rbmx, Rbmxl1, Rc3h2, Rcor3, Rnf144b, Rnft1, Rock2, Rps6kc1, Rspo3, Sar1b,
Scn2b, Scrn3, Scyl2, Sec61a1, Secisbp2l, Sema3c, Senp2, Serbp1, Serpinb9h, Sestd1, Sik2, Ski, Slain2, Slc25a46, Slc38a2, Slfn5, Smarcc1, Smchd1, Snx19, Snx20, Son, Sort1, Sos1, Sp1, Spire1,
Ssh2, Steap3, Strip2, Stt3b, Sun1, Synpo, Tecrl, Tent5c, Tfdp2, Tfe3, Tia1, Tln1, Tmed5, Tmem47, Tmem65, Tnik, Tnpo1, Tor3a, Trak1, Trip11, Trmt1l, Tubgcp5, Ube2g1, Ube2i, Ube3a,
Ube3c, Ube4b, Usp13, Usp15, Usp34, Usp38, Vldlr, Vps13b, Wbp4, Wdr26, Wdr48, Zbtb4, Zfr, Zranb1

Gene list: Myotonic Dystrophy 1 And 2 Markers In Human Skeletal Muscle E-D-7014
